Perturbed factor: Ncl (DataSet_11_240)
Species: Mus musculus
Database: KnockTF
Method: differential expression after knockdown or knockout of a transcription factor or cofactor; direction is not given

Most changed genes, in the source's order (500):
Inhbe, Abca14, Esr1, Nckap5, Gjd3, Fut1, Trpv1, Pcdhga8, E030013I19Rik, Mir3960, BC030500, Asb12, Adcy10, Zc3h6, 1810024B03Rik, Arhgef38, Cmtm2a, Clvs1, Hoxc4, Hrk, Magea5, Chac1, Rxfp3, Trpv6, Rnase6,
D330050G23Rik, Aqp4, A930001A20Rik, Gm5150, Sprr1a, Gng14, Nucleolin, Cpt1b, Mog, Slc4a10, 9530036O11Rik, Gm10548, BC048644, Krt13, Adipoq, Treml4, Ace2, Adm2, Fcgr4, F2rl2, Ly6d, Cd96, 1600014C23Rik, Ttc39d, 4930474G06Rik,
2010003K11Rik, 2610016A17Rik, Scg5, Angpt4, 1700028E10Rik, Tas2r108, Cacna2d4, Rprl3, Or8b3, Bsx, Gm16551, Kiss1, B130034C11Rik, Six3, Lhx3, Vax2, Sh2d7, Magea10, Cbln2, Rnf157, Prlr, Ltb4r2, Sertm2, Pax9, Ms4a5,
Zfp831, Dlx5, Oca2, 1700102H20Rik, Il5ra, Drd2, Or8d4, 4930453H23Rik, Tmem154, Nupr1, Chct1, Gm16677, Sstr3, 4933401D09Rik, Gm13710, Kcnmb2, Aadacl2, Dkk2, Tlr4, Htr6, Pramel3a, Gm7904, Mecom, Col4a3, Gm19461,
4933439K11Rik, Dppa1, Grap, Myadml2, 2810032G03Rik, Dbpht2, D230030E09Rik, Ctsm, Lrit2, Cpne6, C6, Tprg1, Tekt4, Ly6g5c, L3mbtl4, Mir1901, Hpse2, Lrrc4c, Gjd2, Scarna2, Gabrr2, Lrrc19, Mir200a, Speer4a2, Grifin,
Gngt1, 4930471M09Rik, Gm4224, Gm10640, Ucp3, Ifitm6, Muc5b, 1700034K08Rik, Fbxw16, Mageb18, 4921511C20Rik, Bmx, Adamts3, Gpm6b, G0s2, Fezf2, Lrfn5, Gpr137c, Grik4, Pcdh20, Abca9, Nkx6-3, Slc7a11, Edar, Slc13a2,
Fscn2, Vipr2, Miox, Slc22a8, 4930529C04Rik, Ccdc146, 4930467D21Rik, Sbk2, Acsm3, Tmsb15a, Tmem132b, Rpph1, Foxa2, Hoxb2, Cfb, 0610043K17Rik, Lyzl4, Mipol1, Gfra3, Slc6a9, Dcn, Otop2, Pnpla5, Mmp21, Bcl6,
Fgf17, 9430021M05Rik, Ptprr, Aldh1a1, Mtss1, Ppm1e, Art4, Nmnat3, Ripply1, Gm1976, Mef2b, Kis2, Ppp3cc, 1700066B17Rik, Gpr25, C730036E19Rik, Or6c5c, Prl8a9, Fam50b, Rab3c, Gzmc, Hcls1, Impg2, Bpi, A730090N16Rik,
Gm128, Spag8, Rnf183, Htr5a, Morn3, Figla, Saa3, Ccdc83, Gpx2-ps1, Otoa, Ca5a, Nek11, Mir3112, B230119M05Rik, Ark2c, St6galnac3, Neurog1, Itgad, Plek, Ccl3, Gm6225, Syngr4, Msh4, Cnih3, Vmo1,
Tnfrsf18, 1700049E22Rik, Grm5, Acss1, 6430548M08Rik, Tmem179, Neurod4, Prss27, Lmx1b, Lrrn2, Cux2, Myl3, Tsnaxip1, Gm16973, Kctd19, Sspo, Atp2b2, Sdk1, Neurog2, D430019H16Rik, Slc9a2, Pard3b, Chrng, Ccdc121, Aldh8a1,
Sebox, Mpo, Foxf2, Slc6a19, Itih1, Slc45a2, Crisp1, Ankrd29, Rit2, Prdm6, Itih2, Hoxd4, Frey1, Abhd16b, Stoml3, Mybphl, Hspb7, 3110082J24Rik, Gfi1, Hoxa2, Tspan11, Sspn, Sult2a4, Trpm1, Chrdl2,
Cd209e, Dpep1, 2900052N01Rik, Ephb1, Aff2, Cyb5r2, Npy, Gm19784, Cryl1, 1700029M20Rik, Dnajc5g, Slc6a1, Col4a6, Zfp467, Kctd14, Gpr143, Gbp5, Dmrt1, 2810408A11Rik, Ikzf3, Cyp2r1, Sypl2, Ccdc13, Ebf2, Rspo4,
Hoxb8, Ankrd55, Il31ra, Gm16287, Xlr, Rpl22l1, Ankrd6, Glb1, Ptgds, Hspb6, Casp14, Rnls, 1700102P08Rik, 0610009L18Rik, Zfp541, Notum, N4bp2l1, Gli2, Aipl1, Gm11517, Spock1, Mrc1, Rfx6, Aldh3b1, Hdhd3,
Scara3, Lrp1b, Adh1, Neurod1, Cpne1, Rsrc1, Ppp1r42, Pax3, Ramp1, Serpinb2, Tnr, Sh2d1b1, Grik2, Prf1, Gck, Hbq1a, C1qtnf2, Spem1, Rph3al, Csf3, Ppy, Otop3, Fscb, 3200001D21Rik, Rtl1,
Gm10421, Zfp366, E330034G19Rik, 9230112D13Rik, Adra1a, Lrrc63, Dct, Plcxd3, A930017M01Rik, Gm19510, Adcy8, Apol10a, Mir1943, Pdzrn4, Wnt1, Aqp2, Epha6, Atp6v1e2, A330093E20Rik, Csf1r, Slc22a6, 1700054M17Rik, Xkr7, 4930591A17Rik, Trpc4,
Kcnab1, Lce1g, Vtcn1, Mir367, 1700057H15Rik, Ambn, Npffr2, Barhl2, Mir93, Pon1, Vwde, Gimap6, Vmn1r32, 2310069B03Rik, Sult2a5, Sult2a3, Lypd5, Siglecg, Izumo2, Cox6a2, Hmx2, Foxi2, Cimap1a, Crtam, Cyp19a1,
Impg1, Cldn18, Fbxw13, Stac, Gm14634, 1700020N15Rik, 5730416F02Rik, Tceal6, Herpud1, Slc18a1, Slc7a1, Ano2, Pck2, Bhlhe41, Zmat4, Gm973, Gjb2, Pax8, Kif6, Iqck, Myrip, Rtn4r, Ttc29, Gm16845, Sat2,
Clybl, Cox8c, Srgn, Sp9, Fhod3, Lrat, Gbx1, Gjb1, Patl2, Mlc1, Lhfpl7, A730020E08Rik, Klf15, Traf3ip2os1, Slc10a6, Mapk4, Sox14, Cox7b2, Ccl20, Cdh19, Slc6a4, AU022754, D330023K18Rik, C630028M04Rik, Dao,
Tlx2, 5730405O15Rik, H2-Q8, Htr4, D630039A03Rik, Anxa11, En1, Dlx6, Chlsn, BC107364, Lrrc36, Olig1, Amz1, Sntg1, Sdr9c7, Spatc1, Gm9926, Hrh3, Sftpb, Nkpd1, Irf7, Megf11, 6430562O15Rik, Itgb2, Slc27a5,
Phex, Aldh1l2, Syn2, Tceal3, Zhx2, Camk2n1, Fbll1, Or1e1c, S100a3, Gm15421, Zbtb16, Gpr101, Nr0b1, Trim29, Trim72, Anxa8, Skap1, Cldn2, Immp2l, Tmem132d, Inhbc, Hnf1a, 5830418P13Rik, Rtkn, Zbbx
